iocetamic acid
Homo sapiens, DSigDB

Evidence: expression signature from Connectivity Map microarrays

Up in PC3 cells (4):
MET, SEC23A, SGPP1, TAF9B
